# Hexylresorcinol_Hs 766T

Organism: Homo sapiens
Source: Harmonizome dataset Tahoe Therapeutics Tahoe 100M Perturbation Atlas
Set type: drug perturbation
Association: gene-drug perturbation associations by differential expression of gene following drug perturbation
Measurement: gene expression by RNA-seq

Hexylresorcinol perturbation in Hs 766T cell line (Tahoe Therapeutics)

Increased expression (100):
- TIMP3 (TIMP metallopeptidase inhibitor 3)
- FTH1 (ferritin heavy chain 1)
- SULF1 (sulfatase 1)
- HSPG2 (heparan sulfate proteoglycan 2)
- MTSS1 (MTSS I-BAR domain containing 1)
- CALB1 (calbindin 1)
- IFIT2 (interferon induced protein with tetratricopeptide repeats 2)
- SCD (stearoyl-CoA desaturase)
- MSN (moesin)
- TGM2 (transglutaminase 2)
- GPRC5A (G protein-coupled receptor class C group 5 member A)
- STC1 (stanniocalcin 1)
- RPS6 (ribosomal protein S6)
- FOXP1 (forkhead box P1)
- PDE4D (phosphodiesterase 4D)
- NDRG1 (N-myc downstream regulated 1)
- DOK5 (docking protein 5)
- B2M (beta-2-microglobulin)
- EMP1 (epithelial membrane protein 1)
- HLA-E (major histocompatibility complex, class I, E)
- PCDH1 (protocadherin 1)
- MT1E (metallothionein 1E)
- IGF2 (insulin like growth factor 2)
- TSC22D1 (TSC22 domain family member 1)
- KRT17 (keratin 17)
- HSP90AA1 (heat shock protein 90 alpha family class A member 1)
- ZC3HAV1 (zinc finger CCCH-type containing, antiviral 1)
- MEF2A (myocyte enhancer factor 2A)
- RPL35A (ribosomal protein L35a)
- PTK2 (protein tyrosine kinase 2)
- ABI3BP (ABI family member 3 binding protein)
- POTEF (POTE ankyrin domain family member F)
- EFHD2 (EF-hand domain family member D2)
- IFITM1 (interferon induced transmembrane protein 1)
- DIAPH1 (diaphanous related formin 1)
- ZMYND8 (zinc finger MYND-type containing 8)
- RPLP0 (ribosomal protein lateral stalk subunit P0)
- FOSL1 (FOS like 1, AP-1 transcription factor subunit)
- LRRFIP1 (LRR binding FLII interacting protein 1)
- NAMPT (nicotinamide phosphoribosyltransferase)
- KIAA1217 (KIAA1217)
- KCTD12 (potassium channel tetramerization domain containing 12)
- CLU (clusterin)
- RPS13 (ribosomal protein S13)
- BLCAP (BLCAP apoptosis inducing factor)
- DPYSL2 (dihydropyrimidinase like 2)
- ST3GAL6 (ST3 beta-galactoside alpha-2,3-sialyltransferase 6)
- RPL5 (ribosomal protein L5)
- DPYD (dihydropyrimidine dehydrogenase)
- HSPH1 (heat shock protein family H (Hsp110) member 1)
- SLC5A3 (solute carrier family 5 member 3)
- MRPS6 (mitochondrial ribosomal protein S6)
- RPL37 (ribosomal protein L37)
- GNAS (GNAS complex locus)
- PTPN14 (protein tyrosine phosphatase non-receptor type 14)
- CLIC4 (CLIC family member 4)
- OSMR (oncostatin M receptor)
- SRRM2 (serine/arginine repetitive matrix 2)
- DOCK9 (dedicator of cytokinesis 9)
- SOX7 (SRY-box transcription factor 7)
- CDCP1 (CUB domain containing protein 1)
- RPS21 (ribosomal protein S21)
- UBE2V1 (ubiquitin conjugating enzyme E2 V1)
- EIF1 (eukaryotic translation initiation factor 1)
- RABGAP1L (RAB GTPase activating protein 1 like)
- HIPK3 (homeodomain interacting protein kinase 3)
- DUSP4 (dual specificity phosphatase 4)
- ASTN2 (astrotactin 2)
- ECE1 (endothelin converting enzyme 1)
- HMGA1 (high mobility group AT-hook 1)
- LOC112694756 (uncharaterized LOC112694756)
- PARP14 (poly(ADP-ribose) polymerase family member 14)
- RPS14 (ribosomal protein S14)
- ANGPTL4 (angiopoietin like 4)
- KPNB1 (karyopherin subunit beta 1)
- RPS8 (ribosomal protein S8)
- CTNNB1 (catenin beta 1)
- RNASE1 (ribonuclease A family member 1, pancreatic)
- WARS1 (tryptophanyl-tRNA synthetase 1)
- HSPD1 (heat shock protein family D (Hsp60) member 1)
- SERPINE1 (serpin family E member 1)
- CFB (complement factor B)
- SYNE2 (spectrin repeat containing nuclear envelope protein 2)
- ATF4 (activating transcription factor 4)
- RPL39 (ribosomal protein L39)
- RPL7 (ribosomal protein L7)
- MGST2 (microsomal glutathione S-transferase 2)
- LDLR (low density lipoprotein receptor)
- JMJD1C (jumonji domain containing 1C)
- ISG15 (ISG15 ubiquitin like modifier)
- KIAA1671 (KIAA1671)
- SQLE (squalene epoxidase)
- ATP9A (ATPase phospholipid transporting 9A)
- SLCO4A1 (solute carrier organic anion transporter family member 4A1)
- PMAIP1 (phorbol-12-myristate-13-acetate-induced protein 1)
- PKM (pyruvate kinase M1/2)
- SLC2A3 (solute carrier family 2 member 3)
- B4GALT5 (beta-1,4-galactosyltransferase 5)
- DKK1 (dickkopf Wnt signaling pathway inhibitor 1)
- IFIT3 (interferon induced protein with tetratricopeptide repeats 3)

Decreased expression (100):
- VCL (vinculin)
- PRELID2 (PRELI domain containing 2)
- S100A10 (S100 calcium binding protein A10)
- TMSB10 (thymosin beta 10)
- INTS6 (integrator complex subunit 6)
- SEC31A (SEC31 homolog A, COPII component)
- HERC4 (HECT and RLD domain containing E3 ubiquitin protein ligase 4)
- ERC2 (ELKS/RAB6-interacting/CAST family member 2)
- PHLDB2 (pleckstrin homology like domain family B member 2)
- HSP90B1 (heat shock protein 90 beta family member 1)
- H1-0 (H1.0 linker histone)
- MORF4L2 (mortality factor 4 like 2)
- KCNMA1 (potassium calcium-activated channel subfamily M alpha 1)
- TRA2A (transformer 2 alpha homolog)
- HMGA2 (high mobility group AT-hook 2)
- TOP2A (DNA topoisomerase II alpha)
- TMF1 (TATA element modulatory factor 1)
- GOLGA4 (golgin A4)
- ZCCHC7 (zinc finger CCHC-type containing 7)
- HNRNPA2B1 (heterogeneous nuclear ribonucleoprotein A2/B1)
- PRSS23 (serine protease 23)
- ASPH (aspartate beta-hydroxylase)
- ADAMTS16 (ADAM metallopeptidase with thrombospondin type 1 motif 16)
- TM4SF1 (transmembrane 4 L six family member 1)
- MKI67 (marker of proliferation Ki-67)
- ITGB1 (integrin subunit beta 1)
- ETS1 (ETS proto-oncogene 1, transcription factor)
- KDM3A (lysine demethylase 3A)
- ANLN (anillin, actin binding protein)
- SDCBP (syndecan binding protein)
- MYH9 (myosin heavy chain 9)
- NUCKS1 (nuclear casein kinase and cyclin dependent kinase substrate 1)
- TTC3 (tetratricopeptide repeat domain 3)
- COG6 (component of oligomeric golgi complex 6)
- SEC24D (SEC24 homolog D, COPII component)
- NAP1L1 (nucleosome assembly protein 1 like 1)
- ZSWIM6 (zinc finger SWIM-type containing 6)
- ALCAM (activated leukocyte cell adhesion molecule)
- NRIP1 (nuclear receptor interacting protein 1)
- ARL6IP1 (ARL6 interacting reticulophagy regulator 1)
- HIVEP3 (HIVEP zinc finger 3)
- NAV2 (neuron navigator 2)
- TM9SF3 (transmembrane 9 superfamily member 3)
- EXT1 (exostosin glycosyltransferase 1)
- DDAH1 (dimethylarginine dimethylaminohydrolase 1)
- TEAD1 (TEA domain transcription factor 1)
- TOP1 (DNA topoisomerase I)
- RPS3 (ribosomal protein S3)
- RPS6KC1 (ribosomal protein S6 kinase C1)
- HNRNPH1 (heterogeneous nuclear ribonucleoprotein H1)
- PSD3 (pleckstrin and Sec7 domain containing 3)
- PDLIM5 (PDZ and LIM domain 5)
- NF1 (neurofibromin 1)
- LAMC1 (laminin subunit gamma 1)
- AP3B1 (adaptor related protein complex 3 subunit beta 1)
- PMM2 (phosphomannomutase 2)
- FAM107B (family with sequence similarity 107 member B)
- RAPGEF6 (Rap guanine nucleotide exchange factor 6)
- TNIK (TRAF2 and NCK interacting kinase)
- TPX2 (TPX2 microtubule nucleation factor)
- CTNND1 (catenin delta 1)
- FRMD6 (FERM domain containing 6)
- SMAD3 (SMAD family member 3)
- ECT2 (epithelial cell transforming 2)
- ZEB1 (zinc finger E-box binding homeobox 1)
- USP15 (ubiquitin specific peptidase 15)
- HDLBP (high density lipoprotein binding protein)
- ANO1 (anoctamin 1)
- ASCC3 (activating signal cointegrator 1 complex subunit 3)
- ZRANB2 (zinc finger RANBP2-type containing 2)
- YBX3 (Y-box binding protein 3)
- VIM (vimentin)
- QKI (QKI, KH domain containing RNA binding)
- SUCO (SUN domain containing ossification factor)
- SLC35H1 (solute carrier family 35 member H1)
- NIPBL (NIPBL cohesin loading factor)
- ARFGEF2 (ARF guanine nucleotide exchange factor 2)
- PAN3 (poly(A) specific ribonuclease subunit PAN3)
- DUSP6 (dual specificity phosphatase 6)
- EIF2AK3 (eukaryotic translation initiation factor 2 alpha kinase 3)
- HP1BP3 (heterochromatin protein 1 binding protein 3)
- JAK1 (Janus kinase 1)
- IFI6 (interferon alpha inducible protein 6)
- RUNX1 (RUNX family transcription factor 1)
- ARHGEF10 (Rho guanine nucleotide exchange factor 10)
- YME1L1 (YME1 like 1 ATPase)
- NDE1 (nudE neurodevelopment protein 1)
- COPA (coat protein complex I subunit alpha)
- RPS2 (ribosomal protein S2)
- RPS24 (ribosomal protein S24)
- SMURF2 (SMAD specific E3 ubiquitin protein ligase 2)
- ACTG1 (actin gamma 1)
- RND3 (Rho family GTPase 3)
- ARF4 (ARF GTPase 4)
- PNISR (PNN interacting serine and arginine rich protein)
- IQCJ-SCHIP1 (IQCJ-SCHIP1 readthrough)
- ARHGAP42 (Rho GTPase activating protein 42)
- ABL2 (ABL proto-oncogene 2, non-receptor tyrosine kinase)
- PLXNA2 (plexin A2)
- PLAT (plasminogen activator, tissue type)
